Organism: Homo sapiens
Source: Enrichr library LINCS L1000 Chem Pert
Set type: genes differentially expressed after treatment with a drug or compound
Resource: https://clue.io/

Up-regulated or higher (102):
AASS, ABI2, ABLIM1, ACKR4, ADAMTS1, ADAMTS7, ADH5, ADRA2A, ADRB2, ADSL, AGO2, AKR1C3, ALDH18A1, ALDH7A1, ALDOAP2, ALOX5AP, AMDHD2, ANKRD10, AQP1, ARG2, ARHGAP26, ARID5B, ART1, ASXL1, ATAD3A,
ATP6V0C, ATXN10, BRCA2, C11orf71, C6orf62, CALU, CAT, CBX3, CCDC59, CCL25, CD47, CDC20, CDC25C, CENPF, CERS4, CHD8, CHRNG, CLPP, COLQ, CXCR5, CYLD, CYP4A11, DGCR8, DHRS7, EHD2,
EIF4E, EPB41L2, FAIM, FAM13A, FGF13, FGF6, FLAD1, FOXF1, FRY, FUT6, GALNS, GPR107, GTF2E2, GUF1, HDC, HFE, HGD, HOMER2, IFNA2, IPO9, ITGA2B, JPT2, KCNK1, KIF5B, KIF5C,
KLHL35, KRT85, LAMB1, MBNL1, MYO10, NOSIP, NPHP4, NUP214, PAN2, PHKB, POLR1C, PRCP, PROS1, RAB3GAP2, RAD50, RAP1GAP, SPR, SYK, TCF3, TLCD3A, UBQLN2, UGCG, UTP14A, VAPB, WASHC3,
XPNPEP1, XPNPEP2

Down-regulated or lower (102):
EID1, CACNA1I, AKT3, DPF2, ITGB3, TNK2, RBM15B, EFNB1, FRZB, RPL39L, ING1, ASB8, ATP5PO, STAMBP, DNAJC1, HEPH, ZSWIM1, HHEX, CHIC2, FAM135A, AURKA, CAPN9, C5, RENBP, PKLR,
ZSCAN18, CNMD, HSPH1, ZNF586, ACAA1, SLC38A6, SPAG7, HLF, SLC29A1, CALR, AKR1C1, COPS2, PGRMC1, TANC2, ASF1A, DCAF6, INF2, ZSCAN5A, CD81, TIMCC, ERLIN1, GPR88, TLR4, ERAL1, DHRS2,
ARHGAP25, COL8A1, SIRT5, HLTF, HUS1, ZWILCH, ATP2C1, COCH, DICER1, IQGAP1, ARID3B, TALDO1, CORO1A, ACKR1, CADM4, ABCE1, APPBP2, DIAPH2-AS1, BBX, CDHR1, GPD2, CEBPE, CASK, GOLGA1, ARHGAP19,
PPP2R5D, CHP2, PTGDR, APOL5, MELK, IGHM, EML3, TAPBPL, SPINK2, PREPL, IGF2R, CPOX, SIKE1, CRK, ZSCAN2, CYLC1, CLTA, RFX5, CENPC, ATP6V0A1, HFE, CRYBB1, SRC, APOE, SBSPON,
LDAH, FZD9

Gene set: CPC017 HEPG2 6H-emetine-10.0
